Organism: Homo sapiens
Source: Harmonizome dataset LINCS L1000 CMAP Chemical Perturbation Consensus Signatures
Set type: small molecule perturbation
Association: gene-small molecule associations by differential expression of gene following small molecule perturbation
Measurement: gene expression by L1000 assay

Increased expression (40):
- TBP (TATA-box binding protein)
- CHEK1 (checkpoint kinase 1)
- CEP43 (centrosomal protein 43)
- ZDHHC6 (zDHHC palmitoyltransferase 6)
- IL26 (interleukin 26)
- POF1B (POF1B actin binding protein)
- BTBD3 (BTB domain containing 3)
- DNAH7 (dynein axonemal heavy chain 7)
- GTPBP10 (GTP binding protein 10)
- DGKE (diacylglycerol kinase epsilon)
- RPL41 (ribosomal protein L41)
- MROH9 (maestro heat like repeat family member 9)
- APOBEC1 (apolipoprotein B mRNA editing enzyme catalytic subunit 1)
- GLRA3 (glycine receptor alpha 3)
- RAB27B (RAB27B, member RAS oncogene family)
- RAD21L1 (RAD21 cohesin complex component like 1)
- ITGB6 (integrin subunit beta 6)
- RTEL1 (regulator of telomere elongation helicase 1)
- KIF15 (kinesin family member 15)
- JHY (junctional cadherin complex regulator)
- ZBBX (zinc finger B-box domain containing)
- CALML4 (calmodulin like 4)
- GAN (gigaxonin)
- TGFBR2 (transforming growth factor beta receptor 2)
- ANKRD36BP2 (ankyrin repeat domain 36B pseudogene 2)
- STYK1 (STY kinase 1)
- NOX3 (NADPH oxidase 3)
- GOLGA6A (golgin A6 family member A)
- PCDHGB6 (protocadherin gamma subfamily B, 6)
- LLGL2 (LLGL scribble cell polarity complex component 2)
- AGBL2 (AGBL carboxypeptidase 2)
- SYK (spleen associated tyrosine kinase)
- RCAN3 (regulator of calcineurin 3)
- DPM3 (dolichyl-phosphate mannosyltransferase subunit 3, regulatory)
- FTSJ3 (FtsJ RNA 2'-O-methyltransferase 3)
- ERG (ETS transcription factor ERG)
- FCHSD2 (FCH and double SH3 domains 2)
- RAD51 (RAD51 recombinase)
- BRINP2 (BMP/retinoic acid inducible neural specific 2)
- FERMT1 (FERM domain containing kindlin 1)

Decreased expression (52):
DRAP1, SCGB2A2, CACNA1A, GH1, IRF9, NMT1, ETV1, SPDEF, CCNT1, SLC24A2, SCGB1D2, SOX5, CD180, SUZ12, OBP2A, PMM2, SFI1, CSH1, CRK, AXIN1, IKZF1, CNOT2, CREB3L1, LRIG2, RANBP6,
LHX3, TFAP2C, ABCC8, PGCKA1, PHKG2, TAS2R4, HRH3, DHX58, ERCC4, NUP210, KCNAB3, FAIM2, CISH, DNMT1, MT1X, GABRA6, NPC1L1, MMP26, MYDGF, SLC1A6, SYNGR3, TNN, CACNA1G, PITPNA, ARMCX3,
OR7C2, CADM3

Set: BRD-K70072942
